Gene set: CPC014 PC3 6H-s1169-10.0
Species: Homo sapiens
Database: Enrichr library LINCS L1000 Chem Pert
Set type: genes differentially expressed after treatment with a drug or compound
Resource: https://clue.io/

Up-regulated or higher (30):
- ADAM23 (ADAM metallopeptidase domain 23)
- AGRN (agrin)
- AKIRIN2-AS1
- AKR1A1 (aldo-keto reductase family 1 member A1)
- APOOL (apolipoprotein O like)
- ARF6 (ARF GTPase 6)
- BIRC3 (baculoviral IAP repeat containing 3)
- CCND2 (cyclin D2)
- CDC14B (cell division cycle 14B)
- CGREF1 (cell growth regulator with EF-hand domain 1)
- CLIP1 (CAP-Gly domain containing linker protein 1)
- COMMD4 (COMM domain containing 4)
- DENR (density regulated re-initiation and release factor)
- ESR1 (estrogen receptor 1)
- GRB10 (growth factor receptor bound protein 10)
- GUF1 (GTP binding elongation factor GUF1)
- HAVCR1 (hepatitis A virus cellular receptor 1)
- HFE (homeostatic iron regulator)
- HOXB8 (homeobox B8)
- HUS1 (HUS1 checkpoint clamp component)
- ITGA4 (integrin subunit alpha 4)
- JADE2 (jade family PHD finger 2)
- KLF9 (KLF transcription factor 9)
- NOSIP (nitric oxide synthase interacting protein)
- NR3C1 (nuclear receptor subfamily 3 group C member 1)
- OXA1L (OXA1L mitochondrial inner membrane insertase)
- P2RY2 (purinergic receptor P2Y2)
- PPP1CA (protein phosphatase 1 catalytic subunit alpha)
- RAB15 (RAB15, member RAS oncogene family)
- SYNRG (synergin gamma)

Down-regulated or lower (19):
- ACRV1 (acrosomal vesicle protein 1)
- ANXA11 (annexin A11)
- AQP1 (aquaporin 1 (Colton blood group))
- CACNG4 (calcium voltage-gated channel auxiliary subunit gamma 4)
- CACNG5 (calcium voltage-gated channel auxiliary subunit gamma 5)
- CHM (CHM Rab escort protein)
- CLDN7 (claudin 7)
- DRAM1 (DNA damage regulated autophagy modulator 1)
- EPB41L1 (erythrocyte membrane protein band 4.1 like 1)
- FKBP4 (FKBP prolyl isomerase 4)
- GDI2 (GDP dissociation inhibitor 2)
- HOXA10 (homeobox A10)
- IL13RA1 (interleukin 13 receptor subunit alpha 1)
- LPGAT1 (lysophosphatidylglycerol acyltransferase 1)
- MRPL19 (mitochondrial ribosomal protein L19)
- NRP1 (neuropilin 1)
- POU3F2 (POU class 3 homeobox 2)
- SOX11 (SRY-box transcription factor 11)
- TBP (TATA-box binding protein)
